# CRCGN017_MCF10A.TP53.M_24H:P07

Organism: Homo sapiens
Source: Harmonizome dataset Carcinogenome Chemical Perturbation Carcinogenicity Signatures
Set type: small molecule perturbation
Association: gene-small molecule perturbation associations by differential expression of gene following small molecule perturbation
Measurement: gene expression by L1000 assay

procarbazine 98.86 um perturbation at 24 h in MCF10A.TP53.M (Carcinogenome)

Increased expression (23):
PPARG, CNPY3, SNAP25, RBP4, STMN2, ACAA1, NMNAT2, PTGDS, SYN1, SNAP91, ARID5B, NEFM, CEP57, SV2B, RBFOX1, RPH3A, NSG2, MRPS15, SRSF8, HLA-DMB, ADSS2, AOPEP, ATP1A3

Decreased expression (15):
- ADI1 (acireductone dioxygenase 1)
- HAT1 (histone acetyltransferase 1)
- HACD3 (3-hydroxyacyl-CoA dehydratase 3)
- G3BP1 (G3BP stress granule assembly factor 1)
- CANT1 (calcium activated nucleotidase 1)
- MACF1 (microtubule actin crosslinking factor 1)
- TCTA (T cell leukemia translocation altered)
- PLEKHB1 (pleckstrin homology domain containing B1)
- MSN (moesin)
- MTFR1 (mitochondrial fission regulator 1)
- MRPL35 (mitochondrial ribosomal protein L35)
- ST8SIA4 (ST8 alpha-N-acetyl-neuraminide alpha-2,8-sialyltransferase 4)
- COG7 (component of oligomeric golgi complex 7)
- GASK1B (golgi associated kinase 1B)
- KDM3A (lysine demethylase 3A)
